# CPC014 A375 6H-l-6307-10.0

Organism: Homo sapiens
Source: Enrichr library LINCS L1000 Chem Pert
Set type: genes differentially expressed after treatment with a drug or compound
Resource: https://clue.io/

Up-regulated or higher (103):
EAF2, IPO7, AKR1C3, LDB1, KCNK7, IER3IP1, AFF1, DKFZP434A062, NPM1, PTMA, AUP1, DHRS7, KCND3, PSMD10, HUS1, REEP4, DYNC1LI2, CYTH1, RTN3, CEND1, RPA1, PPIA, UBAP2L, LHCGR, NR0B1,
WNT7A, COMT, AP1S1, NR0B2, KCNJ12, HSPA13, ALDH18A1, EHBP1, DDB1, PRR14, PCLAF, NRP1, AGO2, KLHL26, JUN, PRDM4, ATOSB, KLHL20, PRPF18, TMEM63A, KCND2, MYO1F, NOS2, ERG28, BEX4,
ACKR4, PKLR, HSPB6, TMEM267, PDIA6, DCAF11, KIR3DL1, CCND2, HUNK, GTF2H2B, IFT81, INTS9, IGFBP1, GABBR2, SYK, WSB2, ARSD, DTX2, EPS15, ANAPC5, TCF12, ELOC, RREB1, IGFBP2, NR4A3,
ZNF821, NPHP4, YIPF1, ADGRE5, CLIP1, OGT, DEFB1, HNRNPA3, EHD2, ULK2, ATP2A3, KBTBD11, RSU1, SEPTIN6, TG, ITGB6, SLC26A1, IKZF4, BTF3P11, ZNF132, NALF2, DPT, B9D2, MFNG, DRD1,
CBLL1, ITGB5, PPFIBP2

Down-regulated or lower (134):
ACSBG1, ACTL8, ADAM22, ADAM23, ADAMTS2, ADCY2, ADGRL4, AGK, AICDA, AK2, ALDH3A1, ALG6, ALPK3, ALX3, AMACR, AMPD1, AMPD2, AP1S1, AP1S2, AP3S2, APBB2, APOC1, APPBP2, ARFIP2, ARHGAP25,
ARHGAP33, ARHGEF7, ARL3, ARMC9, ARRB2, ASAP3, ATP11B, ATP2C1, BAHCC1, BCAT1, BHLHE40, BHMT, BLVRA, BLZF1, BRCA2, BRD4, CA4, CACNB1, CAMK2B, CARMIL1, CCL18, CCL19, CCNF, CCR9, CD163,
CDC40, CDKN2D, CEP131, CFLAR, CHPT1, CHRNG, CIB2, CLEC7A, CLPTM1, COX5A, CREB1, CSN2, CYP2R1, CYP3A43, DAXX, DDX3X, DENND3, DHRS2, DHRS7, DHRS9, DLGAP5, DMP1, DNAL4, DOCK5, DTNA,
EGFR, EIF2B3, EIF5A, ELOVL5, EPB41L2, EPHA2, EPN1, FAM149B1, FAM153A, FAM50A, FBXW4P1, GHITM, GINS2, GLP2R, GLYAT, GOLGB1, GPRASP3, GTF3C2, GTPBP4, GYG2, H3C8, HBB, HCG4, HCN2, HDAC6,
HFE, HLA-DMA, HSD17B11, HSPH1, IGHM, IL4R, KRT12, LHX1, LHX2, LINC01565, LYRM1, MELK, MIF, MTERF3, MTMR1, NOS3, NUP62, PCM1, PHGDH, PHKG2, PTCRA, PTK2B, RAB21, RGS10, RPN1,
SH3BP5, SYNGR3, TFDP1, TSPAN3, TWF2, ZNF451, ZNF586, ZNF783, ZNHIT2
